Organism: Homo sapiens
Source: Harmonizome dataset LINCS L1000 CMAP CRISPR Knockout Consensus Signatures
Set type: gene perturbation
Association: gene-gene associations by differential expression of gene A following perturbation of gene B
Measurement: gene expression by L1000 assay

Increased expression (249):
GNAS FGFR3 IGFBP5 NUSAP1 RTN2 MT1F OLFM4 BASP1 UCP2 MYBL1 MAGEA3 CHN2 LUM ANPEP TMT1A GGH HNMT LYZ TBC1D31 LMO2 SLC25A46 RAP2A SUCLG2 DNAJA3 SLC25A13
MT1G FGFR2 GAPDH PRKAR2B LSM5 CPVL PCP4 ABAT DNAJC15 SHTN1 LGALS1 MARCKSL1 ARL6IP1 ARNT2 CPE FABP1 ALDH2 PSD3 NMU ADAMDEC1 ATP5F1E FBP1 RAB33A TFPI MT1E
ST18 SH3BGRL HHEX IARS2 FUCA1 GREB1 TMEM106B TIMP1 AZF1 CD302 PPM1H SORD COX7B DAXX GNG11 PBLD PAH CD40 COL6A2 LDLRAD4 ATAD2 HAT1 PLA2G4A JCHAIN TSPO
MT1H GREM1 NRGN TMEM176B GPR37 AGRN LYPLA1 TBC1D9 S100P PPBP MRPL57 LMO3 PCCA ATOX1 CADM1 SSX2IP TRPS1 KYNU CES1 HMGN3 OBSL1 PMS1 CHN1 SLC25A15 IRS1
CHKB RAMP1 DLK1 EFHD1 CPS1 IRAK3 DUSP3 ARF3 AVL9 PARM1 IFT25 TOX FAM120A MAGEA12 MANSC1 MFHAS1 TACSTD2 FRZB COXFA4 ADCY1 CSPP1 BANK1 ZCCHC14 NBPF10 GGCT
NHS STC1 GLUD1 CTSH ASF1A GPNMB PDLIM3 PTGER4 TSPYL5 NINJ2 AGL ERGIC2 CLDN3 PPP3CA PLXNA1 SURF1 CMPK1 TCEA1 TDP2 PLEKHA5 NBEA PCLO CEP15 DHTKD1 C1orf115
TEX30 MAOA SEMA3C G3BP1 LTF MICAL2 SNRPG ISYNA1 JUND KCNJ16 F13A1 PACSIN3 ASAH1 DPYSL3 DUT MINK1 SAP30 DCK ASPM EFHD2 DYNLT3 ALB IQGAP2 WASL CAB39
MRPL36 ZNF512B KLHL23 ADH1C SLC24A3 TMEM254 G6PC1 LGALS2 IGFBP2 NPL TMSB15A CBX3 NECTIN3 ESD GINS1 CSGALNACT1 SNAP23 KIF14 TMEM158 COL18A1 BTBD1 SAXO6 EPAS1 GUCY1A1 MT1X
AHCY SLC2A4RG PRDX3 ATP5PF UQCR11 CADPS2 ADRA2A ENTPD1 HINT1 NDUFB1 KRCC1 TRAF4 MT1HL1 ABHD3 CRYL1 IGFBP1 SYNJ1 POSTN NIBAN1 QPCT ENPP1 NECAB3 ARMC1 TSPAN4 PLA2G12A
TPBG SLC2A10 ZNF423 SOBP UBQLN2 NDUFA5 ZBTB18 COL6A3 WNT5A SOCS1 LY75 SMC2 DIO2 BRCA1 IFI30 PKM FLOT2 FAM162A PLGRKT CKAP2 LRRC17 BID TOB1 SEZ6L2

Decreased expression (249):
CRYAB, KLF6, AKAP12, ACSL1, ALOX5AP, SERPINB2, GBP2, ATF3, STK10, UBE2L6, TM4SF1, CHAC1, AHNAK2, CXCL8, GPATCH8, CXCL2, PCNA, SPON1, HEATR1, HMOX1, EGR1, RPL10, GJA1, UCHL1, FOSL2,
DEPP1, TCN1, EMP1, AKR1B10, FGFBP1, PFKFB3, DUSP1, BTG3, ACLY, PDZK1IP1, ALDH1A1, LCP1, CCN2, SFRP4, MMP10, MALL, IGFBP6, PELI1, INHBA, EMX2, NR4A2, GSTA4, KRT16, P3H2, FMO2,
MX1, ADM, AKR1B1, YBX3, AK1, KLK10, GAB2, POLR2D, DDIT3, IGLL1, TNFAIP3, SERPINB1, S100A2, LAMA4, MCM2, PER1, ADAMTS1, PMAIP1, PGC, NNMT, ADGRG6, CIDEC, TMED10, AEBP1, DHRS7,
PIP, PPP1R15A, MYO6, FOXD1, IKBKE, ARHGEF10, MEOX2, KLK11, HBEGF, EFNA1, TUFT1, SCEL, GALNT14, SRPX2, KLK6, ISG20, NOTCH2, DUSP5, TRIM29, MIA, TPM2, TGM1, COXFA4L2, SERPINB8, DUSP2,
APBB2, KANK1, ADGRG2, PIM1, ACOT9, TCP11L1, BTG1, CD59, OGA, COMP, IL18, MFAP5, CST6, CSNK2A1, JAM3, TMEM230, HOXB2, YLPM1, ZNF331, C1QB, CLTB, IRF6, SERTAD2, CTSG, KRT17,
EREG, CYB5A, YIPF5, FAM30A, SLPI, QDPR, RGCC, ZW10, ADA, PSMD11, NXN, TIMP4, EPHX3, LTBP2, SNRK, PHB1, AZGP1, MGLL, NOP56, ECPAS, RPS4Y1, IVL, IFI44L, MPZ, EIF5,
KRT14, KDELR3, CHRDL1, BPGM, FOSL1, MAFF, PARP1, ABLIM1, PTBP2, LRRC32, TRAK1, PITX3, LAMC2, LAMB3, MVP, RHCG, ATP2B4, INAVA, UPP1, CRCT1, FERMT1, GPX3, NFKB1, VSIG4, PRMT5,
UXS1, ABCF1, THBS1, C1QTNF3, OPTN, DNTT, LAIR1, CNN3, KLK7, CDSN, KCNS1, RANBP2, DCHS1, SNHG14, PRELP, MAP3K4, SRP72, CLEC2B, GADD45A, IER3IP1, LY6D, AREG, SLC2A3, YARS1, RAB11FIP1,
ATF4, ZNF185, GPRC5A, PAEP, FADS3, MAP4K4, ATF7IP, USP3, ADIPOQ, CCDC86, KAT6A, SSR2, OASL, ZNF451, NPIPB3, COX7A1, MYC, ACTC1, HSPA12A, SERPINB6, PLAAT3, SOWAHC, SVEP1, SPRY1, KAT7,
ALAS1, GH1, SNRPB, GPX2, ELANE, CXCL5, FABP4, EPS8L2, PRB1, TAGLN, SKAP1, P4HA2, LASP1, AZU1, TLR2, SPTLC2, PLA2G2A, NRG1, NEFM, EIF1AY, TICAM1, COPB2, NSFL1C, FXYD5

Set: CROT
carnitine O-octanoyltransferase. This gene encodes a member of the carnitine/choline acetyltransferase family. The encoded protein converts 4,8-dimethylnonanoyl-CoA to its corresponding carnitine ester. This transesterification occurs in the peroxisome and is necessary for transport of medium- and long- chain acyl-CoA molecules out of the peroxisome to the cytosol and mitochondria. The protein thus plays a role in lipid metabolism and fatty acid beta-oxidation. Alternatively spliced transcript variants have been described.[provided by RefSeq, Jan 2009] (NCBI Entrez Gene Database, 54677)
Link: https://ncbi.nlm.nih.gov/gene/54677
